Organism: Homo sapiens
Source: Enrichr library LINCS L1000 Chem Pert
Set type: genes differentially expressed after treatment with a drug or compound
Resource: https://clue.io/

Up-regulated or higher (175):
ABHD6 ACAA2 ACD ALDH1L1 ALG12 ANXA2P1 ANXA7 AP1S1 APOF ARHGEF12 ARHGEF3 ARHGEF4 ASB4 ASPN ASRGL1 ATP2C1 ATP6V0E1 BAG3 BAZ2A BCL7C CA3 CAST CCDC30 CCND2 CDH3
CDV3 CEBPZ CIB2 CNPY3 COPS7B COPS8 CRTAP CWC25 CXCR5 CYP1A2 CYP2W1 DDB1 DMP1 DNAH9 DNMT1 DYRK4 EDA2R ENDOU EPHX2 FBXO24 FSD1 GABPB1 GMFB GNAT1 GRB7
GTPBP8 H2BC8 HTR5A HUNK IER3 IGHM IGHMBP2 IL16 IL22RA1 IL6ST INF2 ING1 INO80B ITGB1BP1 ITGBL1 ITPR1 JPT2 KBTBD11 KCNMA1 KCNQ2 KCNS3 KLHL9 KRT5 LAP3 LEPR
LGALS8 LGR4 LMX1B LOC100288594 LOC145678 LY75 MAB21L1 MAGI1 MAP2K3 MAPKBP1 MCOLN1 MEAK7 MOCS2 MOG MPZL1 NFKBIB NOX1 NPAS2 NPEPL1 NPHP4 NPM1 NPR1 NPR2 NPRL3 NQO2
NR4A1 NRP2 NT5C NUDT18 OSBPL7 P2RY13 PCBD1 PCNA PDE6G PDK3 PIP4K2A PKLR PLEKHH3 PNP PPCDC PPFIBP2 PPIA PPP1R14B PRAF2 PRKX PRNP PRR14 PRR16 PRX PSMF1
PSORS1C2 PTMA PTPRF REEP4 RFPL2 RFX1 RIPOR1 RPA1 RPAIN RPL18 RREB1 RTN3 SCYL3 SERPINA6 SERPINB13 SFRP1 SLC25A4 SLC27A3 SLC29A1 SLC7A6 SOS2 SPINK2 SRC STK17A SYT1
SYT11 TAF1D TAF6 TAPBPL TAX1BP1 TBC1D1 TBX10 TCEAL4 TCF12 TCP10L3 TCP11L1 TGM2 TM4SF1 TM9SF1 TOMM34 TRIM13 TSKU TXNRD1 UBR7 VEGFA WNT7A WSB1 WSB2 XPNPEP1 YME1L1

Down-regulated or lower (115):
ABCC3, ABCD1, ACSL5, ADAMTS7, ADCY2, ADD3, ADGRB3, AGK, ALDH6A1, ALX3, AP1M2, APOA1, ARHGAP35, ARMH3, ATF7IP, ATP2C1, ATP4A, ATP5PO, ATP6V0A2, ATP6V0C, ATXN7L1, B4GALT3, BABAM2, BEND5, BRAP,
BRF1, BTC, C1orf159, C6orf62, CACNA1I, CALCB, CALM1, CALU, CBLB, CCHCR1, CCNF, CDCP1, CDK2, CDKN1C, CEBPE, CENPM, CHD3, CHST3, CIB2, CLDN7, CLEC4M, COL11A2, COL8A1, COMT, CREBBP,
CREBZF, CSPG4, CYLD, DEPDC5, DFFB, DHRS2, DLEC1, DPY19L2P2, DPYD, DSCR4, EGFR, EGR1, EGR4, EPB41L1, EPHA7, ERBB3, ESS2, ETV5, ETV6, EXT2, FDPS, GIP, GJB5, GOLGB1, GPRASP3,
GPRC5B, GRAMD1C, H2AC11, HADHA, HFE, HLF, HROB, IFNA2, ING4, KDELR2, NFX1, NOP14-AS1, NR3C1, NTRK2, NXT1, OXCT1, PLSCR1, PLXND1, PMAIP1, PRB1, PSMC6, PTGS1, PVRIG, PXN, QTMAN,
RAD9A, RNH1, RPN1, RRN3, SATB1, SPX, STAT5B, TMEM267, TNFRSF4, TOR1A, YJU2, ZMIZ1, ZNF287, ZNF862, ZNF91

Gene set: CPC001 HCC515 24H-syk inhibitor-10.0
